PARK2 KD human GSE50864 sample 1800
Homo sapiens, Enrichr library Gene Perturbations from GEO

Study: GSE50864
Set type: genes differentially expressed after knockdown, knockout, mutation or overexpression of the named gene
Resource: http://www.ncbi.nlm.nih.gov/geo/

Up-regulated or higher (386):
HLF, GAS1, CNN2, ATP11B, GABRA3, ADA, ST3GAL5, POSTN, CTSO, NLGN1, L1CAM, EPB41L1, PC, CTNNBIP1, NNMT, TRAPPC6A, ATP8B1, ACACA, PSD3, CALD1, ADD3, TRIM9, MEIS1, PER1, MAGED1,
PCYOX1, LY75, ADGRL2, SF3B1, ZMYM5, NRCAM, COL16A1, SORBS2, ACO1, CCL2, EGR1, HDLBP, PXDN, SREBF1, TRIL, ITGB8, LAMB2, CDKN2C, CFD, HTRA1, KCNJ2, PALLD, FUCA1, SLC2A5, NR3C2,
WNT10B, AK4, MBOAT2, TTC3, KDELR3, TPM4, COL3A1, SMC3, EGR3, H3C10, COL1A1, MYLK, PTGER2, FGFR3, PTGFR, DIXDC1, CILK1, REEP1, SYNPO, CPS1, DENND2B, MARCKS, JUP, CD24, ACKR3,
AGT, P2RY1, GJA1, BFSP1, PDK3, KIAA0930, INPP4B, ADAMTS3, MMUT, CD302, SP4, CLIP3, PPIP5K2, OLFML2A, CEBPD, H2BC21, LIMCH1, MATCAP2, FCGR2A, PGAP1, DHCR24, B3GNT1, ABCC3, SLC2A1, SCG2,
SECTM1, SELL, ASB9, ANKRD46, KLRC3, ETS2, MYO18A, RPGRIP1L, DZIP3, CDKN1C, HMGCR, COL15A1, ARB2A, SUN2, SLC7A5, ID2, GNPTAB, PRUNE2, MPDZ, CBR4, PHTF2, RSRP1, ECM2, TIMP3, LPAR4,
GALC, ALDH6A1, TRIM16, VCAN, TGFB1I1, MOXD1, MEOX1, GBP2, ASS1, PGRMC2, SPEG, USP13, LRIG1, CA2, HOXA2, GPX7, SH3BP5, SCN1B, HEG1, RARRES2, ADM, AHR, PCDHGA9, PTK7, THBS1,
LRRC17, MXRA8, CXADR, FOS, GLRB, RGL1, TMSB15A, BICC1, NRAS, GSTM3, ME1, EPYC, PLS1, EYA1, GTF2H2B, DCN, ACAT2, SLC46A3, ABCA5, CCN5, CCN4, KLRC1, SMC5, RCAN2, AGL,
IL2RB, SLC1A3, TNFSF4, ACP5, PCDHA1, TRIB2, CFI, CFHR2, BBS9, CEMIP, SDC2, NEO1, S1PR1, PSG5, FBN1, SCD, DAAM2, SLC38A10, ATXN1, MEOX2, KLF9, RARRES1, ARG2, CLIP2, AASS,
LDB2, MAP3K14, EPM2AIP1, EMILIN1, PKIG, FADS2, GSE1, MID1, DOK5, MATN2, PDGFRB, GYG2, EPHA3, INSIG1, EDIL3, AFAP1, PROS1, NFIB, RHOBTB3, TNFRSF9, EFEMP2, PRSS12, FLG, ZBTB20, NHERF1,
PCBP3, GLG1, ZIC1, OCEL1, TSPAN5, TNFRSF11B, MMP2, APBB3, CCNG1, UNC5B, ARHGEF9, THBS2, MIS18BP1, CSF1R, GABPB1-IT1, LRBA, DAPK1, MCM6, BMP2, EHBP1, DEPP1, SLITRK5, ITGA10, BGLAP, DNM1,
DHRS3, NEDD9, TENM4, SORT1, LGALS3, SERPINH1, AR, NID2, SLC43A1, TTBK2, SLC12A5, ANGPTL2, SLC26A2, GPC1, ARHGEF6, TCF7L2, DHCR7, INHBE, NREP, RAB5B, VAT1, SLC7A7, RASA4, SHROOM2, P3H4,
GPNMB, PNISR, UGT8, FZD2, SPHAR, RFTN1, TCEA2, LRP5, COCH, ENO2, MIA3, RASSF8, CADM1, CYP1A1, PTPN13, GPC4, GPR183, ZNF292, CCL7, SPARC, DDIT4, NMU, CA12, FOXO4, HMGCS1,
CXCL12, SNED1, RAB6B, EPHX1, SERINC5, LUM, GSTA4, BCHE, FAM114A1, ATP7A, NDRG1, PPM1H, VPS41, GALNT10, CLMN, NCAPD2, VCAM1, ZNF652, BRINP1, COL18A1, P4HA1, HK2, STON1, TUBB2B, ADGRL1,
BNIP3, VWA5A, EFNA1, DIDO1, KLF5, MYL9, TDO2, CPE, PLCB4, RNASE4, FADS1, CDH11, ACSL3, CHI3L1, PDGFRL, MTUS1, PCOLCE, S100A4, KAT2B, SLC16A7, OLFML2B, PPARG, QPRT, CCL8, ANGPT1,
TMT1A, RORA, DDR1, MTMR4, ARNT2, TNS2, EXT1, CPM, ADAMTS2, RPS6KA2, SETMAR, PIR, EFEMP1, DIRAS3, MEIS2, TAGLN, ITGAV, COL1A2, F2R, RHOQ, IDH2, PRKAR2B, TYRP1, MSMO1, CLOCK,
SSBP2, DCLK1, CSF1, MMP13, C5, IDI1, ANK3, EGR2, STK38L, SCAI, COL5A1

Down-regulated or lower (214):
LTF, GRPEL1, SMURF2, DNAJB1, MN1, ID1, PDZD2, PPP1R26, PPP1R37, CCND3, DYRK3, SOX9, DUSP6, KLF6, ARC, CXCL11, SGK1, RND3, PODXL, PLAU, IL15RA, HOMER3, TNFRSF1B, TRIB1, TACC2,
ARHGDIA, KIAA1549L, SIGMAR1, SMAGP, HSPA6, THBD, SPINT2, GRK5, ETS1, LAMC2, AKR1C3, NPIPA1, PINK1, PVR, HMGA1, UCHL1, BAMBI, SERPINB2, CXCL10, SMG1P5, GLDC, PINLYP, BYSL, PROCR, NAV3,
DMBT1, ZNF43, EIF6, SLC25A20, VEGFC, CDC25A, CDR2L, ZNF85, ISG20, THEMIS2, CTSS, ETV4, ANPEP, DESI1, OASL, IL12A, TLR3, IGFBP4, ZNF551, KLHL21, ZNF107, SEMA7A, SLC16A6, MTMR11, AKR1C1,
ABL2, MSX1, HAS2, SPNS1, KYNU, IL7R, IL1B, NCF2, DOCK4, SERPINE1, EPN2, PLAUR, BTN2A1, RAB27B, CCND1, ZNF442, PPP1R15A, OAS1, SLPI, KIAA0319, FSCN1, RAB35, SIK1, LMO2, SERPINB7,
PNP, STEAP1, CCDC86, PTPRR, HMOX1, MMP3, KRT34, CXCL3, PLXNA2, ARHGAP29, DUSP5, PKD1P1, ANXA8, ORC1, ATOSB, FST, BAG1, FABP5, CMKLR2, KCNJ12, ZNF274, BTG1, DUSP4, ZFY, TAF13,
SLC22A4, HBEGF, CTSL, SLCO1B3, CKS1B, CXCL8, PLEC, MMP1, KRT33A, FZD8, IRF7, FSTL3, BCL2A1, ZNF124, IL24, PSEN1, CCL20, AMD1, ADGRE5, FHL2, DDO, MAP1B, CHRNA5, ESM1, WARS1,
SP110, ITGA6, ZNF253, ARF1, AKR1C2, LAMA5, DGKG, STIP1, SMTN, CXCL2, TXNIP, CSF2, CDC42EP2, ODC1, AIM2, BDKRB1, NBPF14, PRNP, DKK1, RGS20, TUBB2A, NMNAT2, MAPKAPK3, IL11, IFNB1,
KRT81, CLTB, CCRL2, BCAR3, HLA-F, YAF2, ITGA2, NT5E, MAMLD1, DVL1, CD44, NET1, RSAD2, BCAM, LDHC, IDH3A, BCR, CDC6, SERPINE2, HMGA2, IL13RA2, ZNF93, TMEM158, TUBB3, PPIF,
CAPN15, CD55, PDAP1, UAP1, ANXA1, NEDD4L, ITGB2, GFPT2, IGFBP6, PSMC3IP, PLIN2, APOBEC3G, AOX1, EHD1
